BMS-270394
Homo sapiens, Harmonizome dataset LINCS L1000 CMAP Chemical Perturbation Consensus Signatures

Set type: small molecule perturbation
Association: gene-small molecule associations by differential expression of gene following small molecule perturbation
Measurement: gene expression by L1000 assay

Increased expression (8):
MEF2C, E2F2, PPP1R3A, OR7C1, RBM47, TRDN, CASQ1, ZNF749

Decreased expression (2):
SNAP25, PCCB
